# BRD-A16998493_etodolac_A375_6.0_h_10.0_um

Organism: Homo sapiens
Source: Harmonizome dataset LINCS L1000 CMAP Signatures of Differentially Expressed Genes for Small Molecules
Set type: small molecule perturbation
Association: gene-small molecule associations by differential expression of gene following small molecule perturbation
Measurement: gene expression by L1000 assay

Increased expression (35):
1060P11.3, ADGRF5, AUTS2, BTG2, C5AR1, CA2, CFD, COL4A5, CPE, CSTA, DHX9, ESRP1, FRY, GASK1B, GPNMB, HLA-DQA1, HMGN4, HOXB6, KMO, KRT18, MAOA, MPZL2, NUAK1, PLCB1, PON3,
RAD21, RCAN2, RGCC, SCGB2A1, SERPINA1, SGK1, SPRED2, SPRY1, STS, TRIM2

Decreased expression (44):
CYP1B1 PRSS3 FSTL1 SRSF6 RPS11 RBMS1 AHNAK2 PGAM1 TECR SRC TSPAN3 TNFAIP2 PTX3 SLC39A14 PSMB8 TCN1 SERPINE2 RPL27A TUBB2B RET CXCL8 FABP5 SPTBN1 EIF5A NOLC1
SRSF5 CD24 KRT10 HSD17B11 RPS26 EBP CD59 JPT1 MIA QDPR TFF3 RCAN1 S100A2 RBM34 SLIRP ZCCHC24 PMEPA1 AKR1B10 STOM
